# 3d VPA

Organism: Rattus norvegicus
Source: Enrichr library TG GATES 2020
Set type: genes differentially expressed in rat or human cells and tissues after a compound
Resource: https://toxico.nibiohn.go.jp/english/

Genes (76):
Abtb3, Adh1c, Afp, Aig1, Akr1b15, Akr1b7, Aldh1a1, Aldh1a7, Apoa4, Apon, Atrx, Bbs2, Ccdc77, Chmp1b, Cirbp, Cited2, Clec4a2, Cpt1a, Crem, Cyp2d4, Cyp4a1, Eci1, Eif4ebp3, Enpp2, Epha3,
Esm1, Fam111a, Fdx2, Fhip2a, Gpr68, Gsta3, Gstt3, H1f0, Hdc, Ilf3, Inhba, Kcnj15, Lmcd1, LOC102550246, LOC102557498, Lox, Lrtm2, Lss, Mcpt1, Micu3, Myo6, Nox4, Nr1i3, Olr59, Omd,
Plaat3, Pnpla3, Ppm1l, Ppp1r2, Prlr, Prss32, Psma7, Psmb9, Pspc1, Ptprn2, R3hdm2, Rcan2, Retreg1, Rtn4, Siglecf, Slc10a2, Slc17a3, Slc22a8, Ca1, Slc43a1, Slc6a6, Spag9, Spink1, Sult2a6, Tlk1,
Tmem106b
